Gene set: estriol-3563
Species: Homo sapiens
Database: Harmonizome dataset CMAP Signatures of Differentially Expressed Genes for Small Molecules
Set type: small molecule perturbation
Association: gene-small molecule associations by differential expression of gene following small molecule perturbation
Measurement: gene expression by microarray

Increased expression (100):
- ACTC1 (actin alpha cardiac muscle 1)
- AGFG2 (ArfGAP with FG repeats 2)
- AIRE (autoimmune regulator)
- ALOX12 (arachidonate 12-lipoxygenase, 12S type)
- AMN (amnion associated transmembrane protein)
- ANTXR1 (ANTXR cell adhesion molecule 1)
- AP2A2 (adaptor related protein complex 2 subunit alpha 2)
- ARC (activity regulated cytoskeleton associated protein)
- ARHGEF28 (Rho guanine nucleotide exchange factor 28)
- ATF7 (activating transcription factor 7)
- ATF7IP (activating transcription factor 7 interacting protein)
- ATM (ATM serine/threonine kinase)
- ATP1A3 (ATPase Na+/K+ transporting subunit alpha 3)
- BDKRB2 (bradykinin receptor B2)
- BDNF (brain derived neurotrophic factor)
- BIN1 (bridging integrator 1)
- C10orf95 (chromosome 10 open reading frame 95)
- C8orf44 (chromosome 8 putative open reading frame 44)
- CACNB1 (calcium voltage-gated channel auxiliary subunit beta 1)
- CALD1 (caldesmon 1)
- CCND2 (cyclin D2)
- CDC14A (cell division cycle 14A)
- CDC14B (cell division cycle 14B)
- CDH6 (cadherin 6)
- CEACAM5 (CEA cell adhesion molecule 5)
- CEMIP (cell migration inducing hyaluronidase 1)
- CFAP70 (cilia and flagella associated protein 70)
- CFHR2 (complement factor H related 2)
- CNNM1 (cyclin and CBS domain divalent metal cation transport mediator 1)
- CNPY4 (canopy FGF signaling regulator 4)
- COL19A1 (collagen type XIX alpha 1 chain)
- CPQ (carboxypeptidase Q)
- CXCL5 (C-X-C motif chemokine ligand 5)
- CYP4F11 (cytochrome P450 family 4 subfamily F member 11)
- DLGAP1 (DLG associated protein 1)
- DNPH1 (2'-deoxynucleoside 5'-phosphate N-hydrolase 1)
- EFNA3 (ephrin A3)
- EGR3 (early growth response 3)
- ELAVL2 (ELAV like RNA binding protein 2)
- EPS15L1 (epidermal growth factor receptor pathway substrate 15 like 1)
- ESR1 (estrogen receptor 1)
- FBXO41 (F-box protein 41)
- FCMR (Fc mu receptor)
- FUT6 (fucosyltransferase 6)
- GARNL3 (GTPase activating Rap/RanGAP domain like 3)
- GNAS (GNAS complex locus)
- HCG4 (HLA complex group 4)
- HCN2 (hyperpolarization activated cyclic nucleotide gated potassium and sodium channel 2)
- HDAC7 (histone deacetylase 7)
- HEY2 (hes related family bHLH transcription factor with YRPW motif 2)
- HIP1 (huntingtin interacting protein 1)
- HYAL3 (hyaluronidase 3)
- ICOSLG (inducible T cell costimulator ligand)
- IFIT1 (interferon induced protein with tetratricopeptide repeats 1)
- IL11 (interleukin 11)
- IL5RA (interleukin 5 receptor subunit alpha)
- IRF4 (interferon regulatory factor 4)
- ISL1 (ISL LIM homeobox 1)
- KATNB1 (katanin regulatory subunit B1)
- KCNAB2 (potassium voltage-gated channel subfamily A regulatory beta subunit 2)
- KHDRBS3 (KH RNA binding domain containing, signal transduction associated 3)
- LOC100287387 (uncharacterized LOC100287387)
- LOC392555 (MAGE family member C2 pseudogene)
- LPL (lipoprotein lipase)
- MED25 (mediator complex subunit 25)
- MIER2 (MIER family member 2)
- MORN1 (MORN repeat containing 1)
- MSN (moesin)
- MUC5AC (mucin 5AC, oligomeric mucus/gel-forming)
- NF1 (neurofibromin 1)
- NMT2 (N-myristoyltransferase 2)
- OPRL1 (opioid related nociceptin receptor 1)
- OSMR (oncostatin M receptor)
- PAX7 (paired box 7)
- PIK3CD (phosphatidylinositol-4,5-bisphosphate 3-kinase catalytic subunit delta)
- POFUT2 (protein O-fucosyltransferase 2)
- PON3 (paraoxonase 3)
- PQBP1 (polyglutamine binding protein 1)
- PTGDR2 (prostaglandin D2 receptor 2)
- PTGER2 (prostaglandin E receptor 2)
- PTPN11 (protein tyrosine phosphatase non-receptor type 11)
- RAB6B (RAB6B, member RAS oncogene family)
- RALGAPA1 (Ral GTPase activating protein catalytic subunit alpha 1)
- RALGPS2 (Ral GEF with PH domain and SH3 binding motif 2)
- RMND5A (required for meiotic nuclear division 5 homolog A)
- RNF122 (ring finger protein 122)
- ROBO3 (roundabout guidance receptor 3)
- RPS6KA2 (ribosomal protein S6 kinase A2)
- SERPINB13 (serpin family B member 13)
- SLC2A3 (solute carrier family 2 member 3)
- SLN (sarcolipin)
- SNCG (synuclein gamma)
- TENM1 (teneurin transmembrane protein 1)
- TMCC2 (transmembrane and coiled-coil domain family 2)
- TNN (tenascin N)
- TRA (T cell receptor alpha locus)
- TRBC1 (T cell receptor beta constant 1)
- VAMP2 (vesicle associated membrane protein 2)
- XCR1 (X-C motif chemokine receptor 1)
- ZC3H7B (zinc finger CCCH-type containing 7B)

Decreased expression (99):
- ADCY6 (adenylate cyclase 6)
- ARHGAP45 (Rho GTPase activating protein 45)
- ARHGDIB (Rho GDP dissociation inhibitor beta)
- ARHGEF17 (Rho guanine nucleotide exchange factor 17)
- ARHGEF26 (Rho guanine nucleotide exchange factor 26)
- ARID3B (AT-rich interaction domain 3B)
- ATG2B (autophagy related 2B)
- BAGE (B melanoma antigen)
- BFSP1 (beaded filament structural protein 1)
- C1orf105 (chromosome 1 open reading frame 105)
- CCP110 (centriolar coiled-coil protein 110)
- CD83 (CD83 molecule)
- CDK5RAP2 (CDK5 regulatory subunit associated protein 2)
- CDKL3 (cyclin dependent kinase like 3)
- CERK (ceramide kinase)
- CHST7 (carbohydrate sulfotransferase 7)
- CLDN9 (claudin 9)
- CLN6 (CLN6 transmembrane ER protein)
- CXADR (CXADR cell adhesion molecule)
- DEAF1 (DEAF1 transcription factor)
- DENND2B (DENN domain containing 2B)
- DNAJC28 (DnaJ heat shock protein family (Hsp40) member C28)
- DNM1 (dynamin 1)
- DNMT3A (DNA methyltransferase 3 alpha)
- DOC2A (double C2 domain alpha)
- DSCAM (DS cell adhesion molecule)
- FAM193B (family with sequence similarity 193 member B)
- FBXL15 (F-box and leucine rich repeat protein 15)
- FKBP5 (FKBP prolyl isomerase 5)
- FLT4 (fms related receptor tyrosine kinase 4)
- FOXN2 (forkhead box N2)
- FRS2 (fibroblast growth factor receptor substrate 2)
- GABPA (GA binding protein transcription factor subunit alpha)
- GCNT1 (glucosaminyl (N-acetyl) transferase 1)
- GLB1L2 (galactosidase beta 1 like 2)
- GPRC5C (G protein-coupled receptor class C group 5 member C)
- GPX2 (glutathione peroxidase 2)
- GTF3C5 (general transcription factor IIIC subunit 5)
- GUCY1B2 (guanylate cyclase 1 soluble subunit beta 2 (pseudogene))
- H2BC4 (H2B clustered histone 4)
- HCAR3 (hydroxycarboxylic acid receptor 3)
- HERC6 (HECT and RLD domain containing E3 ubiquitin protein ligase family member 6)
- HSD17B11 (hydroxysteroid 17-beta dehydrogenase 11)
- ID1 (inhibitor of DNA binding 1)
- ID3 (inhibitor of DNA binding 3)
- IFT140 (intraflagellar transport 140)
- IL17RA (interleukin 17 receptor A)
- INCENP (inner centromere protein)
- LARP6 (La ribonucleoprotein 6, translational regulator)
- LINC00597 (long independently transcribed non-coding RNA 597)
- LOC202181
- LRP5L (LDL receptor related protein 5 like (pseudogene))
- LRRC8E (leucine rich repeat containing 8 VRAC subunit E)
- MAFB (MAF bZIP transcription factor B)
- MEFV (MEFV innate immunity regulator, pyrin)
- MICAL1 (microtubule associated monooxygenase, calponin and LIM domain containing 1)
- MMP15 (matrix metallopeptidase 15)
- MTERF4 (mitochondrial transcription termination factor 4)
- NACA2 (nascent polypeptide associated complex subunit alpha 2)
- NBEAL2 (neurobeachin like 2)
- NPM3 (nucleophosmin/nucleoplasmin 3)
- NR1H2 (nuclear receptor subfamily 1 group H member 2)
- NRGN (neurogranin)
- NUS1P3 (NUS1 pseudogene 3)
- OPA3 (outer mitochondrial membrane lipid metabolism regulator OPA3)
- OR7E47P (olfactory receptor family 7 subfamily E member 47 pseudogene)
- P3H1 (prolyl 3-hydroxylase 1)
- PC (pyruvate carboxylase)
- PCDHB3 (protocadherin beta 3)
- PHC1 (polyhomeotic homolog 1)
- PLD3 (phospholipase D family member 3)
- PRPH (peripherin)
- PRRG2 (proline rich and Gla domain 2)
- RAB3A (RAB3A, member RAS oncogene family)
- RASAL1 (RAS protein activator like 1)
- RNF19A (ring finger protein 19A, RBR E3 ubiquitin protein ligase)
- RNPEPL1 (arginyl aminopeptidase like 1)
- RPL10L (ribosomal protein L10 like)
- SERPINH1 (serpin family H member 1)
- SLC20A2 (solute carrier family 20 member 2)
- SLC25A22 (solute carrier family 25 member 22)
- SLC39A1 (solute carrier family 39 member 1)
- STK16 (serine/threonine kinase 16)
- STK25 (serine/threonine kinase 25)
- TBC1D19 (TBC1 domain family member 19)
- TMC5 (transmembrane channel like 5)
- TNFSF9 (TNF superfamily member 9)
- TPK1 (thiamin pyrophosphokinase 1)
- TRIM66 (tripartite motif containing 66)
- TTC28 (tetratricopeptide repeat domain 28)
- TUBA3C (tubulin alpha 3c)
- USB1 (U6 snRNA biogenesis phosphodiesterase 1)
- YIPF3 (Yip1 domain family member 3)
- ZC3H3 (zinc finger CCCH-type containing 3)
- ZCWPW1 (zinc finger CW-type and PWWP domain containing 1)
- ZNF227 (zinc finger protein 227)
- ZNF668 (zinc finger protein 668)
- ZNF747 (zinc finger protein 747)
- ZNF804A (zinc finger protein 804A)
